Organism: Homo sapiens
Source: Enrichr library Old CMAP
Set type: genes differentially expressed after treatment with a drug or compound
Resource: http://www.broadinstitute.org/cmap/

Up-regulated or higher (100):
ONECUT2, LOC91316, PLCL2, TAOK2, HAMP, CTSF, ABCB9, RHBG, ETV5, PON3, NUDT18, RXRB, PTGER2, ZSCAN2, HFE, FASTKD4, RPS6KA2, TRIM3, KRT19P2, LILRA6, RANBP3, GPRC5D, KCNQ3, SCAND2P, GRIP2,
MIR9-1HG, CHRNA3, HSD17B14, AMPH, GSTM5, PHEX, NDN, DIO2, SLC9A8, PLAGL1, EGR1, ACADS, ARL4C, RCBTB2, ALDOB, LDB3, KIAA0319L, L3MBTL1, PLCH1, KMT2D, PML, PCGF2, FUT2, BGN, DICER1,
ALS2CL, CACTIN, IL24, DSPP, MMP11, MZF1, HSPA6, ATP2A2, FARP2, IGFBP5, RNF17, DCAF4, BAIAP2, GAD2, GNG3, GCNT2, RAB3IL1, TBXA2R, COL1A1, CLBA1, ACBD4, RAB3A, CALB1, C1orf54, ARL3,
COL6A1, NOS1AP, NECTIN3, KLHL22, TNKS, RAPGEF5, SLC2A1, POFUT1, CD70, AOC1, MAGOH2P, SNCA, GSN, GHRHR, DCBLD2, LTBP2, NLRX1, GIT1, SRSF5, INO80B, PPFIA3, RAD54L2, TRPV1, MUC2, ZFP36L2

Down-regulated or lower (100):
ABHD18, ADCY7, AFF4, ALOX12P2, ANKRD40, ARMC6, BAG4, BAK1, BBC3, CBL, CBX7, CEP85, CTAGE9, CTNNBIP1, DCAF13, DNMT3A, DUSP2, DUSP8, EDEM1, FBRS, FBXW12, FGD1, FGGY, FHOD1, FKBP14,
FLCN, GAMT, GAREM1, GINS4, GLTP, GRWD1, GSTCD, H1-3, H2AC13, H2AC14, H3C6, HDAC4, HMOX1, IL17RA, INPP5J, ITGA2, LMAN1, LOC100170939, LOC171220, LOC729799, MAP3K1, MC1R, MDM4, MINDY3, MITF,
MPP3, MRPL2, MYL12A, MYO9A, NOD1, NPTX1, NPY1R, OSMR, PARD6B, PIM2, PLA2G3, PLEKHA6, PUS7L, RAB5B, RNF126P1, SCAI, SGTA, SLC26A2, SMA4, SMG1, SNAPC2, SP1, SPHK1, SPINK4, SPRYD7,
STBD1, STK25, SUV39H2, SUZ12P1, TDRD1, TIMM50, TNKS2, TRAF6, TRAPPC14, TUBG2, TWF2, ULBP2, USB1, WDR33, WDR4, XYLT2, ZBED1, ZBTB22, ZKSCAN3, ZNF329, ZNF652, ZNF696, ZNF721, ZNF767P, ZW10

Set: retrorsine-2784
